Gene list: TAAR6 knockdown 96h HA1E
Species: Homo sapiens
Database: Enrichr library L1000 Kinase and GPCR Perturbations
Set type: genes differentially expressed after knockdown, knockout, mutation or overexpression of the named gene
Resource: https://clue.io/

Up-regulated or higher (300):
AAMP, ABLIM1, ACAP1, ACSM1, ACTR10, ACVR1B, ACYP1, ADAM10, ADAM12, ADAM2, ADAM8, ADAMTS9, AHSA1, AKAP13, AKAP3, ALDH3B2, ALKBH4, ALLC, ALOX12B, AMACR, ANGPT2, ANGPTL7, ANKRD7, AOC1, AP1AR,
ARHGEF38, ATF6, ATXN7, AVP, AVPR1A, B9D1, BIN3-IT1, BNIP2, BPNT2, C19orf73, C1orf54, CACNA1F, CASP3, CBX4, CCHCR1, CCNI, CCRL2, CD164, CDADC1, CDON, CDSN, CDX2, CHAD, CHAT, CHRNE,
CLDN14, CLN6, CLSTN1, CNDP2, COL6A2, CPT2, CRYZ, CSNK1G1, CTAGE11P, CYLD, DDX42, DDX49, DLG1, DYRK1B, ECT2, EID1, EIF2AK3, EIF4G1, EIF5B, EPCIP, ESPN, ETV3, FAIM2, FAM168B, FAM182B,
FARS2, FASN, FBXL4, FCGR1A, FCGR3B, FER, FKBP14, FN3KRP, FNDC8, FOLH1B, FOXC2, FOXD3, FRMD1, FRYL, GARNL3, GDF11, GEMIN2, GFI1B, GFM1, GOLPH3, GPR107, GPR135, GUCA1B, H1-6, H2AC4,
H4C13, HBEGF, HBS1L, HCRTR1, HCRTR2, HDGFL3, HERC1, HEY2, HHLA2, HMGN4, HSPA9, HSPBP1, ICAM1, IER3IP1, IKBKE, IL10, IL5RA, INPP5K, ITPKC, ITSN1, JPT2, KCNJ12, KCTD20, KIAA1549L, KIF23,
KIF25-AS1, KIR2DL2, KIR3DL1, KIRREL1, KMT2D, KRT1, KRT83, KRTAP2-4, KSR1, LAMC2, LENEP, LIMD2, LIN37, LINC00260, LOC100128640, LOC100130354, LOC100131298, LOC440792, LRRC36, LYPLA2P1, MACIR, MAGEB4, MAP4K1, MBP, MED13L,
METTL1, MGC2889, MLNR, MMP3, MRPL52, MRPS11, MRPS30, MUC7, MYH15, MYO7B, NAPG, NASP, NCLN, NDUFAF7, NEU3, NKX3-1, NOP16, NOS3, NOX3, NPAP1, NPBWR2, NPVF, NR2F6, NTSR2, NUDT7,
NXF2, NYX, ODAD2, ONECUT1, OR10H3, OR1A2, OR2C1, OR2F2, OR7A17, OXCT2, PAK1, PAPOLB, PDE6G, PDPN, PES1, PFAS, PIP5K1A, PIWIL2, POU2F3, PPAN, PPIAL4A, PPP1R13L, PPP4R4, PPRC1, PRM2,
PRPSAP1, PSD4, PTTG2, R3HCC1L, RAB11FIP3, RAB1A, RAD21L1, RANGAP1, RAPGEF4, RBMS2, RBMX2, REG3A, RHEB, RNF126P1, RNF5, RPL35A, RPL39, RPLP2, RPS3A, RRAGC, RREB1, RSRP1, RUNX3, S1PR2, SAP30L,
SCGB1D1, SEPTIN6, SHANK2, SIRT3, SKP2, SLC16A10, SLC22A13, SLC25A16, SLC25A42, SLC2A10, SLC39A1, SLC44A1, SLC49A3, SLC6A2, SLC7A10, SLC7A4, SLCO5A1, SMR3A, SNAPC5, SNRPE, SOX15, SPAM1, SPEF1, SPIDR, SPTAN1,
SPTBN5, SPTSSA, STARD8, STK3, STK38, STRN, STX16, SULT1B1, SYMPK, SYNJ2BP, TAT, TBX19, TESPA1, TF, TFIP11, THRAP3, THRB, TK2, TLE6, TMA16, TRPC3, TRPM1, TRPV4, TTLL5, TUBAL3,
TULP2, TYW2, USP46, VPS13A, VPS50, WDR43, WRNIP1, WWC1, ZBTB22, ZBTB7B, ZFP36L1, ZNF205-AS1, ZNF236, ZNF239, ZNF287, ZNF391, ZNF467, ZNF480, ZNF550, ZNF747, ZNF780B, ZNF81, ZNF835, ZNRD2, ZSWIM1

Down-regulated or lower (300):
ABCC1, ABCC10, ACTL7B, ADAMTS8, ADCK2, ADCY6, ADGRE3, AGRN, AGTPBP1, AHCYL1, ANKS1B, ANXA2P1, AOC3, ARFGAP2, ARMCX4, ASB4, ASIC4, ATF7, ATF7IP2, ATOSB, ATP6V0D1, AZGP1P1, BAD, BCAN, BEND5,
BRD7P3, BTBD7, BTD, C8G, CACNA1S, CACNG1, CACNG5, CASP6, CBLN1, CCDC186, CCL22, CCNB1, CDC37, CDH8, CDK3, CDK5R1, CEMIP2, CHRNA3, CLBA1, CNGB3, COL6A1, COLEC10, CPEB3, CPLX2, CPSF1,
CRX, CRY2, CRYBB2P1, CTAGE1, CTSD, CYB5B, CYLC1, CYP2E1, CYP2U1, CYP3A43, CYP4F11, CYSLTR1, CYSLTR2, DAAM2, DAB1, DHTKD1, DMC1, DNAJA3, DNAJB12, DNAJC6, DOC2B, DUSP13B, DYNC1LI1, DYRK1A, EIF2B2,
EIF5, ELAC1, EXOSC1, F2, FABP2, FAM186A, FANCI, FARSA, FBXO28, FBXO42, FCN2, FDX1, FEZF2, FKBP9, FOSL2, FRAS1, FRAT1, FXN, GABRA6, GDNF, GEMIN7, GLI1, GPR65, GRIP1, GRTP1,
GSN-AS1, GYG1, HCFC1R1, HERC3, HIF3A, HMGB3P1, HNRNPM, HNRNPUL2, HOXC13, HPCAL1, HRH4, HTATSF1, HTR1D, HTR1E, HUWE1, IFNA6, IKZF4, IL13RA1, IL26, IL5, INTS14, IRGC, IRS2, JAK3, KANK1,
KANK3, KCNAB3, KCNIP2, KIF5C, KLHL20, KRT24, KRT3, KRTAP5-9, LAPTM5, LBH, LEPR, LILRA1, LILRB1, LINC01711, LINC01963, LOC100131510, LOC100506935, LOC282997, LPAL2, LRP12, LRP5, LRRC14, LRRC47, LTBR, LY6G6D,
MACROD1, MAP7, MATN3, MBL1P, MBL2, MED20, METTL8, MGAT5, MINPP1, MKKS, MSH4, MSX2, MTMR2, MYL2, MYLK3, NAA16, NABP1, NAXD, NEU2, NGB, NIN, NOL6, NOP2, NPR2, NR1H2,
NR2F1, NSUN7, NTF3, NUDCD3, OLFML2A, OPRL1, OR1A1, OXT, P2RX3, PAPOLG, PAX7, PCBP2, PDE6H, PDS5B, PHC1, PIN1P1, PIP4K2C, PIP5K1B, PLCB1, PLLP, PLOD3, PMFBP1, PMS2P4, POU6F1, PPP1R7,
PPP2R5C, PRCP, PRMT8, PRPH2, PSMC6, PSMD2, PTBP2, PZP, RABIF, RAN, RBM8A, RERE, RFPL3, RNPEPL1, RPL8, RPS12, RPS7, RRAD, RTN2, RUNX2, S1PR1, SAA3P, SCGB2A1, SCN10A, SCN4A,
SDHC, SEC24C, SEMA6C, SETD4, SGCA, SH3BP2, SIRT1, SIRT7, SLC12A4, SLC13A4, SLC14A2, SLC43A1, SLC66A1, SMAP1, SMARCD1, SMG5, SNAI1, SNX10, SORBS1, SOS2, SP140, SPACA1, SPATA31C2, SPTA1, SRD5A1,
SRF, SRSF4, SSTR5, ST3GAL6, SUPT4H1, SV2B, SYNE3, TAS2R7, TATDN2, TCF25, TGFB1, TGFBRAP1, TGIF2, TIMP1, TMEM14B, TMEM238L, TMEM39B, TMPRSS2, TMSB4Y, TNFRSF8, TNFSF12, TNXB, TP53AIP1, TRO, TRPC7,
TSBP1, TSN, TSPAN9, TTC27, UBC, UCP3, USP49, VCL, VEZT, VPS26C, VRK1, WDR18, ZBTB18, ZBTB7A, ZDHHC17, ZDHHC8BP, ZIC4, ZNF132, ZNF3, ZNF335, ZNF492, ZNF518A, ZNF613, ZNF79, ZSWIM8
